# PRIM1

Organism: Homo sapiens
Source: CM4AI KOLF21J CRISPRi Gene Perturbation Atlas, Harmonizome

Up-regulated genes (304):
HYI, CSPG5, MTFMT, PTPN20, ARID5A, AGAP9, ABLIM2, SMIM24, RSPO4, PLA2G7, CST6, HEMK2, FN3KRP, TBX6, MYL10, BEST4, ACTR3C, NECAB1, SEPSECS, CC2D1A, NOD1, ZIC1, FADS6, FCN3, ARHGEF17,
PDE6B, APOLD1, B3GNT9, BORCS6, MGAT2, TMEM181, CFAP46, FRMD1, KDF1, SLC9B1, LRRC43, ANGPTL2, CRX, CNRIP1, RPL22L1, FOSL2, VTI1B, RIMS3, BCS1L, ATP1B2, CRELD1, SLC25A41, RHEBL1, ATP5F1D, EPHA5,
SPRYD7, NLGN3, DEPDC7, CDH9, DNAJB2, ZNF530, DYRK4, AGT, AJAP1, CSRP1, PDZK1, ADGRL4, ZXDB, SEMA6D, NCOR1, CASP8, COX16, IL17RE, ST8SIA5, KIFC1, HMGCLL1, LRFN1, TRMT2A, APBB1, EIF5AL1,
KHK, ST8SIA3, COL5A3, RS1, MAGEL2, RPUSD1, TMC3, NPHP1, TMEM114, SLC67A1, RP9, OTOGL, C1QTNF6, JMJD8, GLIS2, RGL2, C11orf86, DCLRE1A, TMEM106A, TXNDC16, CATSPERQ, LYSMD4, ALX3, CASP10, PTPRN,
ZNG1E, ZNF707, RFESD, SCN1B, MDH1B, MRPS35, SLC28A2, ZCWPW2, CIMAP3, OVGP1, DEF6, TMEM80, TMEM62, RASGEF1C, PCP4L1, GALNTL6, CDH12, SLC35E2B, TNFAIP6, CD68, SLC27A6, SIRT4, UTF1, GPRIN1, SYPL1,
MBOAT2, FBXL16, TAGLN3, ZNF414, FNDC10, EML6, ZNF713, PPP1R37, ERFE, PHTF1, TBC1D13, OR8D4, SFT2D2, ZC3H11A, HSD17B11, GOLGA6L9, VWC2L, VPS52, KCNIP2, SMIM18, PCSK9, ANO4, PCDHB16, LYPLA2, DECR1,
KCTD18, LRATD1, KCNC4, SIDT1, C2orf81, ST6GALNAC4, ADAM32, EBLN2, VEGFA, HIGD1B, ADAT3, CRIPTO3, AK3, FAM131B, RAB43, MEX3B, CCDC3, KTI12, CYP19A1, TBC1D8B, ZNF438, STAM2, TIGD3, NFIC, TUSC1,
KCTD12, TMEM240, AKR1C1, SNX22, KCNC3, KCNMB1, MYH9, FAM20A, SLC47A2, C2CD4C, DRC10, CLDND1, EPHX2, EMILIN2, METTL25B, ADAM15, MUCL3, C5AR2, CCDC73, LAIR1, GLMP, SLC41A2, BIN1, GM2A, TP73,
SLITRK5, CPXM1, CTIF, RGP1, ZNF284, TTPAL, ZBTB32, CA11, CIAO3, KLF10, EBF4, SAP30L, WNT4, FAM217A, ARL2, TRPC3, ZNF570, SLC25A42, TMEM74, H2BC10, SHISAL1, KCNE5, C1orf226, ETFRF1, SIX2,
C16orf86, GHRH, ENTPD3, ACSM3, CLDN1, ZNF34, PDPK1, TIGD1, LAMB2, CYB561D2, SNU13, CDC42BPA, DPPA2, MICALL2, OXCT2, FOXD3, ZFAND2B, FBRS, ZNHIT2, CBR1, IFFO1, ZNF276, SLC51A, ZNF681, CDCP1,
FHL3, A4GALT, APLP1, FPR3, FES, LRRC7, PAQR6, ANO1, CFAP90, GPRC5C, MALL, EDDM13, CCNE2, SIT1, ST8SIA6, DRAM1, TMEM233, ZNF493, NUP50, STBD1, TNMD, SLC13A5, CD2BP2, GNGT2, SLC50A1,
ARMCX6, SEC23A, SAMD14, ZNF667, FUZ, ITPRID1, MAP3K11, H2AC11, LDLRAD2, NANOGP8, BCO2, BTBD8, C20orf203, ZNF697, SAMD10, LGR5, ASB8, BBS2, DRC3, ALKBH3, HLA-DOA, HES7, IKZF1, TCF19, NPTXR,
NNT, VWA1, C12orf60, SLC12A5
